Organism: Homo sapiens
Source: Harmonizome dataset Tahoe Therapeutics Tahoe 100M Perturbation Atlas
Set type: drug perturbation
Association: gene-drug perturbation associations by differential expression of gene following drug perturbation
Measurement: gene expression by RNA-seq

Increased expression (100):
IGFBP3 AKAP12 GAPDH CALD1 KYNU ZC3HAV1 DCBLD2 FAM13A TRIO IMMP2L HSP90AA1 RPS6 COL1A1 LRRFIP1 HILPDA KTN1 CSNK1A1 HDAC9 TXNIP FNDC3B MAP4K4 IGFBP5 MSN RIGI ALCAM
ZBTB38 CXCL8 GLIS3 ABL2 YWHAE PLOD2 NSRP1 RPL37A IFIT2 CDK6 SP100 SQSTM1 RNF145 HIVEP2 MBD5 RPS12 P4HA1 PRRC2C SEC22A HYCC1 RPS14 DIAPH2 SMARCC1 DST IGF2BP2
VMP1 WDR41 NAP1L1 MYOF UGCG EXT1 ABLIM3 ECE1 CD55 RND3 CALM1 RPS2 HNRNPA1 CD63 TRPC1 EIF5B PIK3R1 ZNF148 RPL28 CRIM1 MAML2 RUNX1 ERC1 SAMD9 WWOX
TCEAL9 PPFIBP1 PGK1 CLASP1 RARS1 DYNC2I1 HSP90AB1 RRBP1 FHIT CEP350 ANXA2 EHBP1 PTN LIMCH1 IL6 ST3GAL1 SFXN1 SARNP SH3KBP1 FNBP1L ENO1 MACF1 BAZ1A DSCAM MT1X

Decreased expression (100):
COL6A3 TIMP3 HSPA5 TGFBI COL5A1 BIRC6 HLA-B CDH13 LOX COL6A1 COL6A2 F3 HOOK2 ITGB1 COG6 HSP90B1 CANX SEMA5A HLA-A NDRG1 GARS1 CALR SEC24D HDLBP KMT2C
ANKIB1 HNRNPA2B1 RAI14 GNB1 ITGA5 HLA-C VIM TTC3 MORF4L2 AFF4 IARS1 KAZN TNS3 AHNAK PDIA4 SPDYA NAV1 FRMD6 P4HA2 NBAS SMYD3 AUTS2 TRPC4AP ANKRD17 TMSB4X
LOC112694756 AP3B1 PTPN12 TENT5A ERRFI1 PDIA3 CNOT1 ARL6IP1 RNF216 ZSWIM6 UBC ARHGAP24 DKK3 PTGES2 COL7A1 SCFD2 ITCH GLG1 FAM3C VEGFA FLNA TMEM123 RUNX2 COL4A2 NUDCD3
PIK3C2A HERPUD1 BSG CADM1 TANC2 PAFAH1B1 SERPINE1 EGFR MYSM1 SOD2 ZCCHC7 SCFD1 SLC16A1 CTSB SMURF2 ITPR1 DNAJC3 CDR2 ICE1 SEC63 VCL EPB41 UMAD1 COPB1 SEC23B

Gene list: Azithromycin (hydrate)_SW 1088
Azithromycin (hydrate) perturbation in SW 1088 cell line (Tahoe Therapeutics)
